Gene list: Vandetanib_NCI-H2122
Species: Homo sapiens
Database: Harmonizome dataset Tahoe Therapeutics Tahoe 100M Perturbation Atlas
Description: Vandetanib perturbation in NCI-H2122 cell line (Tahoe Therapeutics)
Set type: drug perturbation
Association: gene-drug perturbation associations by differential expression of gene following drug perturbation
Measurement: gene expression by RNA-seq

Increased expression (100):
FNDC3B, IFIT2, TSC22D2, RAB1A, HIVEP2, HELZ, NAMPT, ERRFI1, S100A6, FAM13A, PUM2, RBM39, PDLIM5, AFF4, PTGES2, REV3L, KDM6A, SET, FOXJ3, IFIH1, FOSL1, JUN, TAS2R14, ASCC3, CNOT2,
OGA, PTPN12, DCBLD2, COL1A2, GNAS, CEP170, QKI, SSBP2, BRAF, VPS13B, FN1, ARIH1, SYNGAP1, SPATS2L, WDR43, WSB1, RND3, DOCK5, BNIP3L, KDM3A, BCKDHB, TAOK3, PFKFB4, NPTN, RAB3GAP1,
IWS1, HOOK2, ZC3HAV1, AKAP13, SEMA3C, RAP1B, MCL1, MEF2A, TRIO, PJA2, ZNF292, KANSL1, KIF1B, LRPPRC, ROBO2, MAP2K4, PKN2, TAX1BP1, FTH1, KMT2E, SIK3, HERC4, SUPT5H, PNISR, BIRC6,
CDC42SE2, BACE2, CSNK1A1, SAMD4A, DST, RPL37, NCKAP1, ARID4B, HYCC1, CXCL8, ANXA5, HSPA9, RASAL2, ADAM17, PTPN14, WWOX, SEMA3D, IQGAP1, SNX14, OSBPL9, LRRFIP2, SQSTM1, CNOT1, TRA2A, CTNND1

Decreased expression (100):
- GAPDH (glyceraldehyde-3-phosphate dehydrogenase)
- PITPNC1 (phosphatidylinositol transfer protein cytoplasmic 1)
- VIM (vimentin)
- TXNRD1 (thioredoxin reductase 1)
- RPL11 (ribosomal protein L11)
- FMNL2 (formin like 2)
- ZBTB20 (zinc finger and BTB domain containing 20)
- HLA-B (major histocompatibility complex, class I, B)
- NBAS (NBAS subunit of NRZ tethering complex)
- HSPD1 (heat shock protein family D (Hsp60) member 1)
- MED13L (mediator complex subunit 13L)
- TJP1 (tight junction protein 1)
- AGAP1 (ArfGAP with GTPase domain, ankyrin repeat and PH domain 1)
- PERP (p53 apoptosis effector related to PMP22)
- RPL19 (ribosomal protein L19)
- PDE4D (phosphodiesterase 4D)
- CENPF (centromere protein F)
- YWHAZ (tyrosine 3-monooxygenase/tryptophan 5-monooxygenase activation protein zeta)
- ANKRD11 (ankyrin repeat domain 11)
- EZR (ezrin)
- NPAS2 (neuronal PAS domain protein 2)
- PARP14 (poly(ADP-ribose) polymerase family member 14)
- RPS27 (ribosomal protein S27)
- PTMA (prothymosin alpha)
- PARD3 (par-3 family cell polarity regulator)
- TIMP2 (TIMP metallopeptidase inhibitor 2)
- SLC38A2 (solute carrier family 38 member 2)
- SYNE2 (spectrin repeat containing nuclear envelope protein 2)
- PRKCA (protein kinase C alpha)
- SERPINE2 (serpin family E member 2)
- KPNB1 (karyopherin subunit beta 1)
- NR3C1 (nuclear receptor subfamily 3 group C member 1)
- CD44 (CD44 molecule (IN blood group))
- KDM4C (lysine demethylase 4C)
- EIF5B (eukaryotic translation initiation factor 5B)
- KRT17 (keratin 17)
- RPLP1 (ribosomal protein lateral stalk subunit P1)
- SPTBN1 (spectrin beta, non-erythrocytic 1)
- LSAMP (limbic system associated membrane protein)
- LAMB3 (laminin subunit beta 3)
- HNRNPA2B1 (heterogeneous nuclear ribonucleoprotein A2/B1)
- TBC1D22A (TBC1 domain family member 22A)
- ACTG1 (actin gamma 1)
- TSC22D1 (TSC22 domain family member 1)
- SRRM2 (serine/arginine repetitive matrix 2)
- PABPC1 (poly(A) binding protein cytoplasmic 1)
- UBE3A (ubiquitin protein ligase E3A)
- EXOC4 (exocyst complex component 4)
- INTS6 (integrator complex subunit 6)
- TPM4 (tropomyosin 4)
- BTBD9 (BTB domain containing 9)
- ADAMTS6 (ADAM metallopeptidase with thrombospondin type 1 motif 6)
- ARF4 (ARF GTPase 4)
- NT5C2 (5'-nucleotidase, cytosolic II)
- RPS27A (ribosomal protein S27a)
- INHBA (inhibin subunit beta A)
- CUX1 (cut like homeobox 1)
- TMSB10 (thymosin beta 10)
- METTL15 (methyltransferase 15, mitochondrial 12S rRNA N4-cytidine)
- MAST4 (microtubule associated serine/threonine kinase family member 4)
- SMURF2 (SMAD specific E3 ubiquitin protein ligase 2)
- TANC2 (tetratricopeptide repeat, ankyrin repeat and coiled-coil containing 2)
- FLNB (filamin B)
- RPS11 (ribosomal protein S11)
- DCAF7 (DDB1 and CUL4 associated factor 7)
- DDX60 (DExD/H-box helicase 60)
- ABTB2 (ankyrin repeat and BTB domain containing 2)
- RPS25 (ribosomal protein S25)
- MAP7 (microtubule associated protein 7)
- B3GALT1 (beta-1,3-galactosyltransferase 1)
- AKAP12 (A-kinase anchoring protein 12)
- EPS8 (EGFR pathway substrate 8, signaling adaptor)
- COX4I1 (cytochrome c oxidase subunit 4I1)
- ARHGAP21 (Rho GTPase activating protein 21)
- C6orf132 (chromosome 6 open reading frame 132)
- HMGB1 (high mobility group box 1)
- MMP1 (matrix metallopeptidase 1)
- CDC42BPA (CDC42 binding protein kinase alpha)
- RPL12 (ribosomal protein L12)
- IFIT3 (interferon induced protein with tetratricopeptide repeats 3)
- VDAC1 (voltage dependent anion channel 1)
- PLEC (plectin)
- STAT3 (signal transducer and activator of transcription 3)
- ZKSCAN1 (zinc finger with KRAB and SCAN domains 1)
- CCNI (cyclin I)
- OLA1 (Obg like ATPase 1)
- GPC6 (glypican 6)
- MINDY2 (MINDY lysine 48 deubiquitinase 2)
- BCAS3 (BCAS3 microtubule associated cell migration factor)
- PPP1R12A (protein phosphatase 1 regulatory subunit 12A)
- ZNF609 (zinc finger protein 609)
- SBNO1 (strawberry notch homolog 1)
- CEMIP (cell migration inducing hyaluronidase 1)
- IFI6 (interferon alpha inducible protein 6)
- UBR3 (ubiquitin protein ligase E3 component n-recognin 3)
- TRIP12 (thyroid hormone receptor interactor 12)
- NCOA1 (nuclear receptor coactivator 1)
- SETX (senataxin)
- TTC17 (tetratricopeptide repeat domain 17)
- EPSTI1 (epithelial stromal interaction 1)
